Organism: Homo sapiens
Source: Harmonizome dataset Tahoe Therapeutics Tahoe 100M Perturbation Atlas
Set type: drug perturbation
Association: gene-drug perturbation associations by differential expression of gene following drug perturbation
Measurement: gene expression by RNA-seq

Increased expression (100):
- PM20D1 (peptidase M20 domain containing 1)
- HSPA5 (heat shock protein family A (Hsp70) member 5)
- HERC4 (HECT and RLD domain containing E3 ubiquitin protein ligase 4)
- DST (dystonin)
- SMOC1 (SPARC related modular calcium binding 1)
- INTS6 (integrator complex subunit 6)
- VCL (vinculin)
- PDE3A (phosphodiesterase 3A)
- PRELID2 (PRELI domain containing 2)
- SMAD2 (SMAD family member 2)
- ZSWIM6 (zinc finger SWIM-type containing 6)
- SPOCK1 (SPARC (osteonectin), cwcv and kazal like domains proteoglycan 1)
- ATP1B3 (ATPase Na+/K+ transporting subunit beta 3)
- PLEKHA5 (pleckstrin homology domain containing A5)
- CTIF (cap binding complex dependent translation initiation factor)
- PTPRM (protein tyrosine phosphatase receptor type M)
- NALF1 (NALCN channel auxiliary factor 1)
- HSP90B1 (heat shock protein 90 beta family member 1)
- MAML3 (mastermind like transcriptional coactivator 3)
- DNER (delta/notch like EGF repeat containing)
- COL8A1 (collagen type VIII alpha 1 chain)
- CTBP2 (C-terminal binding protein 2)
- FNDC3A (fibronectin type III domain containing 3A)
- HSP90AA1 (heat shock protein 90 alpha family class A member 1)
- DENND1A (DENN domain containing 1A)
- FLNA (filamin A)
- FMNL2 (formin like 2)
- LSAMP (limbic system associated membrane protein)
- EPHA4 (EPH receptor A4)
- PCBP2 (poly(rC) binding protein 2)
- GRB10 (growth factor receptor bound protein 10)
- CREB3L2 (cAMP responsive element binding protein 3 like 2)
- NHS (NHS actin remodeling regulator)
- PDE10A (phosphodiesterase 10A)
- ARIH1 (ariadne RBR E3 ubiquitin protein ligase 1)
- SDK1 (sidekick cell adhesion molecule 1)
- CAMTA1 (calmodulin binding transcription activator 1)
- FNDC3B (fibronectin type III domain containing 3B)
- OGDH (oxoglutarate dehydrogenase)
- GPC6 (glypican 6)
- AUTS2 (activator of transcription and developmental regulator AUTS2)
- UNC5D (unc-5 netrin receptor D)
- AEBP2 (AE binding protein 2)
- NCOR2 (nuclear receptor corepressor 2)
- GBE1 (1,4-alpha-glucan branching enzyme 1)
- MARCHF1 (membrane associated ring-CH-type finger 1)
- PDLIM5 (PDZ and LIM domain 5)
- HNRNPC (heterogeneous nuclear ribonucleoprotein C)
- DOCK4 (dedicator of cytokinesis 4)
- HNRNPA2B1 (heterogeneous nuclear ribonucleoprotein A2/B1)
- PTEN (phosphatase and tensin homolog)
- HIVEP2 (HIVEP zinc finger 2)
- RAD51B (RAD51 paralog B)
- ADARB2 (adenosine deaminase RNA specific B2 (inactive))
- MCL1 (MCL1 apoptosis regulator, BCL2 family member)
- BMP6 (bone morphogenetic protein 6)
- AKAP13 (A-kinase anchoring protein 13)
- TRA2A (transformer 2 alpha homolog)
- SPAG9 (sperm associated antigen 9)
- XYLT1 (xylosyltransferase 1)
- SQSTM1 (sequestosome 1)
- RYR2 (ryanodine receptor 2)
- GLRX (glutaredoxin)
- CDH13 (cadherin 13)
- CNOT1 (CCR4-NOT transcription complex subunit 1)
- IRS2 (insulin receptor substrate 2)
- HUWE1 (HECT, UBA and WWE domain containing E3 ubiquitin protein ligase 1)
- NRXN3 (neurexin 3)
- TOP1 (DNA topoisomerase I)
- CRIM1 (cysteine rich transmembrane BMP regulator 1)
- PMEPA1 (prostate transmembrane protein, androgen induced 1)
- B4GALT1 (beta-1,4-galactosyltransferase 1)
- ADARB1 (adenosine deaminase RNA specific B1)
- P4HB (prolyl 4-hydroxylase subunit beta)
- PGM2L1 (phosphoglucomutase 2 like 1)
- GMDS (GDP-mannose 4,6-dehydratase)
- HNRNPH1 (heterogeneous nuclear ribonucleoprotein H1)
- NFAT5 (nuclear factor of activated T cells 5)
- MYH9 (myosin heavy chain 9)
- ITPK1 (inositol-tetrakisphosphate 1-kinase)
- MAP4K4 (mitogen-activated protein kinase kinase kinase kinase 4)
- COPA (coat protein complex I subunit alpha)
- CADM2 (cell adhesion molecule 2)
- MAFK (MAF bZIP transcription factor K)
- SOD2 (superoxide dismutase 2)
- RCOR1 (REST corepressor 1)
- PRKAR1A (protein kinase cAMP-dependent type I regulatory subunit alpha)
- GFPT1 (glutamine--fructose-6-phosphate transaminase 1)
- HYCC1 (hyccin PI4KA lipid kinase complex subunit 1)
- MKLN1 (muskelin 1)
- HDAC4 (histone deacetylase 4)
- ZNF644 (zinc finger protein 644)
- DSCAM (DS cell adhesion molecule)
- DYNC1H1 (dynein cytoplasmic 1 heavy chain 1)
- SRGAP1 (SLIT-ROBO Rho GTPase activating protein 1)
- SLC38A2 (solute carrier family 38 member 2)
- TMSB10 (thymosin beta 10)
- RPSA (ribosomal protein SA)
- CUX1 (cut like homeobox 1)
- LRPPRC (leucine rich pentatricopeptide repeat containing)

Decreased expression (100):
- NAMPT (nicotinamide phosphoribosyltransferase)
- TXNRD1 (thioredoxin reductase 1)
- CYP1B1 (cytochrome P450 family 1 subfamily B member 1)
- GDA (guanine deaminase)
- EFNA5 (ephrin A5)
- ASPH (aspartate beta-hydroxylase)
- ADAMTS6 (ADAM metallopeptidase with thrombospondin type 1 motif 6)
- VIM (vimentin)
- FN1 (fibronectin 1)
- TFPI2 (tissue factor pathway inhibitor 2)
- CDH11 (cadherin 11)
- CD109 (CD109 molecule)
- TMX4 (thioredoxin related transmembrane protein 4)
- TM4SF1 (transmembrane 4 L six family member 1)
- PSD3 (pleckstrin and Sec7 domain containing 3)
- PCBP3 (poly(rC) binding protein 3)
- PLCB1 (phospholipase C beta 1)
- GAPDH (glyceraldehyde-3-phosphate dehydrogenase)
- SLC7A11 (solute carrier family 7 member 11)
- PTGR1 (prostaglandin reductase 1)
- PYGL (glycogen phosphorylase L)
- NEK7 (NIMA related kinase 7)
- MFF (mitochondrial fission factor)
- OSMR (oncostatin M receptor)
- EPB41L3 (erythrocyte membrane protein band 4.1 like 3)
- SLC7A2 (solute carrier family 7 member 2)
- PTPN12 (protein tyrosine phosphatase non-receptor type 12)
- RASSF8 (Ras association domain family member 8)
- SMYD3 (SET and MYND domain containing 3)
- NRCAM (neuronal cell adhesion molecule)
- RPS6 (ribosomal protein S6)
- LRRFIP1 (LRR binding FLII interacting protein 1)
- SLC39A8 (solute carrier family 39 member 8)
- RTN4 (reticulon 4)
- LAMC1 (laminin subunit gamma 1)
- SEMA3A (semaphorin 3A)
- TNPO1 (transportin 1)
- BMERB1 (bMERB domain containing 1)
- CTSL (cathepsin L)
- PGK1 (phosphoglycerate kinase 1)
- P4HA1 (prolyl 4-hydroxylase subunit alpha 1)
- AKR1C1 (aldo-keto reductase family 1 member C1)
- INHBA (inhibin subunit beta A)
- ZEB2 (zinc finger E-box binding homeobox 2)
- GRAMD1B (GRAM domain containing 1B)
- ENAH (ENAH actin regulator)
- SERPINB2 (serpin family B member 2)
- TGFBI (transforming growth factor beta induced)
- PJA2 (praja ring finger ubiquitin ligase 2)
- LAMB1 (laminin subunit beta 1)
- GPAT3 (glycerol-3-phosphate acyltransferase 3)
- ZMYND8 (zinc finger MYND-type containing 8)
- SAMD4A (sterile alpha motif domain containing 4A)
- CTSC (cathepsin C)
- TNFRSF19 (TNF receptor superfamily member 19)
- ITGB1 (integrin subunit beta 1)
- MKI67 (marker of proliferation Ki-67)
- TFPI (tissue factor pathway inhibitor)
- MAP3K20 (mitogen-activated protein kinase kinase kinase 20)
- CENPF (centromere protein F)
- RPL36A (ribosomal protein L36a)
- AGFG1 (ArfGAP with FG repeats 1)
- SERPINE2 (serpin family E member 2)
- ENO1 (enolase 1)
- ANKRD28 (ankyrin repeat domain 28)
- ZBTB38 (zinc finger and BTB domain containing 38)
- IGFBP3 (insulin like growth factor binding protein 3)
- RPL12 (ribosomal protein L12)
- ABCC2 (ATP binding cassette subfamily C member 2)
- CDC42BPA (CDC42 binding protein kinase alpha)
- S100A6 (S100 calcium binding protein A6)
- PABPC1 (poly(A) binding protein cytoplasmic 1)
- IGF2BP3 (insulin like growth factor 2 mRNA binding protein 3)
- TOP2A (DNA topoisomerase II alpha)
- LPGAT1 (lysophosphatidylglycerol acyltransferase 1)
- NPAS2 (neuronal PAS domain protein 2)
- MT2A (metallothionein 2A)
- EIF1 (eukaryotic translation initiation factor 1)
- ITPRID2 (ITPR interacting domain containing 2)
- CRLF2 (cytokine receptor like factor 2)
- SLC44A1 (solute carrier family 44 member 1)
- ESM1 (endothelial cell specific molecule 1)
- MSANTD3 (Myb/SANT DNA binding domain containing 3)
- RPS2 (ribosomal protein S2)
- CARD16 (caspase recruitment domain family member 16)
- NPM1 (nucleophosmin 1)
- PALLD (palladin, cytoskeletal associated protein)
- CFLAR (CASP8 and FADD like apoptosis regulator)
- MYOF (myoferlin)
- SCAF11 (SR-related CTD associated factor 11)
- UBXN4 (UBX domain protein 4)
- RAI1 (retinoic acid induced 1)
- STC1 (stanniocalcin 1)
- SRGN (serglycin)
- PRRC2C (proline rich coiled-coil 2C)
- KPNB1 (karyopherin subunit beta 1)
- SLC25A37 (solute carrier family 25 member 37)
- SEPTIN10 (septin 10)
- PHF20 (PHD finger protein 20)
- UTY (ubiquitously transcribed tetratricopeptide repeat containing, Y-linked)

Gene list: Baicalin_NCI-H460
Baicalin perturbation in NCI-H460 cell line (Tahoe Therapeutics)
